# CRCGN016_MCF10A.TP53.M_24H:F09

Organism: Homo sapiens
Source: Harmonizome dataset Carcinogenome Chemical Perturbation Carcinogenicity Signatures
Set type: small molecule perturbation
Association: gene-small molecule perturbation associations by differential expression of gene following small molecule perturbation
Measurement: gene expression by L1000 assay

nitrosoethylmethylamine 11.05 um perturbation at 24 h in MCF10A.TP53.M (Carcinogenome)

Increased expression (57):
ADAM10 HBA1 SLC25A14 TBX2 ACAA1 IGHMBP2 APBB2 EPHB2 VRK2 TLCD3A KPTN EVL CRELD2 CD19 HBB ZBED5 TMEM50B MAGEC1 MN1 KCNS3 TYW2 RPAIN PALS2 GNA15 IL24
CCN6 PWP2 MAGEA6 LOC100533997 GMPS OLFML2B RBMY1J COMP SF3A2 CADM1 PEX6 IFT56 PLEKHJ1 KCNJ12 VPREB1 NXF2B CPPED1 CNRIP1 CCDC81 ZFHX3 SMAD3 MAGEA10 MTA2 WDR4 LOXL1
CST2 DYNC2H1 SMC6 HMGCS2 SUV39H1 DDX54 ANKRD1

Decreased expression (46):
KIF14, SLC35B1, ITGAE, ASPM, ENOPH1, UFM1, KAT7, P2RX5, COTL1, TOM1L1, NME1, ATG3, TEX10, PROSER1, SLC35A5, TMA7, NAA16, SUCLA2, LRRC59, SEC23B, UTP18, TMEM176B, KCTD3, EXOSC8, DHRS7,
NME2, GTF2F2, POMP, RPS5, PHB1, PSMD7, ATP6V1A, SPOP, UBE2E3, MGST3, NOP10, MED4, OSBPL11, SLC44A1, TMEM176A, DENND1B, MS4A6A, CNIH4, NUCKS1, CIAO2B, SLC2A9
